Organism: Homo sapiens
Source: Harmonizome dataset CM4AI KOLF21J CRISPRi Gene Perturbation Atlas
Set type: gene perturbation
Association: gene-gene perturbation associations by differential expression of gene A following perturbation of gene B
Measurement: gene expression by RNA-seq

Increased expression (215):
OR14A16, ASB12, RBM24, SLC7A9, KLF9, MSX2, S100Z, DUSP10, GCSAML, ANGPTL7, RNF222, PIRT, IZUMO3, TBC1D3L, CFAP53, TAS2R31, HLA-DMB, GRM6, CD22, TMEM86A, TUBA3D, CEP164, TMIGD1, NNMT, PTGER1,
NCKAP1L, TPSD1, LRRC55, MUC5B, PDE7B, SCNN1G, ASPA, DIRAS2, GPR22, MYOM3, HEXB, ABCG5, SYCE3, TAS2R13, LGALS2, CLCN1, TMC8, UGT2B4, LUZP4, FAM110D, SLC22A9, DIO3, B3GNT3, RPL3L, KHDC3L,
KCNE2, TMEM89, LDHC, SOWAHB, DLL4, LRRC63, SLC22A7, MBLAC1, CCDC194, GATA2, MS4A5, TUBA4B, COX8C, LGSN, TAS1R1, SAA1, EXOC3L4, PIWIL3, VSIG2, LY6K, OOSP4B, GREP1, MYMK, DEFB131B, PLAAT4,
FYB1, CCER2, FCMR, LY6H, C1QL2, NHLRC1, MUTYH, CLEC12A, AKR7L, MS4A4E, RPS4X, SLC46A2, GNLY, SPINK1, CX3CL1, FOXQ1, LAPTM5, LDHAL6B, CKM, RHOXF2, RAB44, RS1, OR2A7, KLHL34, CFHR3,
OR5P3, RAX, GOLGA8K, ENTPD3, FAM209A, GABRR2, TRIM55, HUS1B, TDRD10, OAZ3, CLRN2, MZB1, DSCC1, C11orf91, LYG2, TNF, LRTM2, CT55, EREG, CABP5, APBB1IP, MUCL1, ETV3L, LAMB4, PCDHAC1,
SERPINB5, IGIP, TMEM31, VAV1, TP63, GDPD3, ZC3H12D, BEAN1, PTPN20, TTC16, HRCT1, COL17A1, P2RY13, SHISA8, MBOAT4, OR13A1, IL17B, TGM4, SPNS3, SLC24A2, THEM5, IFI16, DAND5, CBFA2T3, LRRC39,
TSKS, RTN4RL1, GPR171, CHAT, PRCD, IRX4, LYSMD4, TSPAN32, SLC22A6, STEAP4, ZNF679, DHRS7C, NDUFB5, CCDC166, GHRH, DCST2, SPINT4, ASCL3, EPN3, COL18A1, ZNF382, HSBP1, RPS19, PITHD1, GABARAPL2,
GABRP, MAML2, MOSPD1, FBXL15, ZNF383, SLC39A12, ACTMAP, SYN1, DLAT, DEPTOR, TMIGD3, CCDC107, PRRC2C, CORO7, TROAP, SHQ1, FGF19, LETM2, TTC9C, FSHR, MED24, CALHM6, TMPO, RRS1, EVA1B,
RBM18, C21orf91, UBAP2, MYLIP, STRAP, NRP2, MATN1, CLPSL1, PRICKLE3, CISD3, ANO8, USP5, RICTOR, MTRES1, BICD1

Decreased expression (103):
- GCNT7 (glucosaminyl (N-acetyl) transferase family member 7)
- MMP19 (matrix metallopeptidase 19)
- CD101 (CD101 molecule)
- DUOX1 (dual oxidase 1)
- THSD8 (thrombospondin type 1 domain containing 8)
- SLCO4C1 (solute carrier organic anion transporter family member 4C1)
- SFTPD (surfactant protein D)
- CPB2 (carboxypeptidase B2)
- COL15A1 (collagen type XV alpha 1 chain)
- LRTM3 (leucine rich repeat transmembrane protein 3)
- CRYGB (crystallin gamma B)
- MDH1B (malate dehydrogenase 1B)
- LOC105378220
- SPDYE2B (speedy/RINGO cell cycle regulator family member E2B)
- TMPRSS15 (transmembrane serine protease 15)
- ARHGEF15 (Rho guanine nucleotide exchange factor 15)
- SPOCD1 (SPOC domain containing 1)
- QRFPR (pyroglutamylated RFamide peptide receptor)
- DUSP13B (dual specificity phosphatase 13B)
- C20orf204 (chromosome 20 open reading frame 204)
- H2AC4 (H2A clustered histone 4)
- NEMP2 (nuclear envelope integral membrane protein 2)
- NTAQ1 (N-terminal glutamine amidase 1)
- MYL10 (myosin light chain 10)
- COL13A1 (collagen type XIII alpha 1 chain)
- METTL6 (methyltransferase 6, tRNA N3-cytidine)
- CCDC121 (coiled-coil domain containing 121)
- C1QL3 (complement C1q like 3)
- MYH13 (myosin heavy chain 13)
- PLEKHG7 (pleckstrin homology and RhoGEF domain containing G7)
- SLC16A11 (solute carrier family 16 member 11)
- CLCNKB (chloride voltage-gated channel Kb)
- SNTN (sentan, cilia apical structure protein)
- NEK5 (NIMA related kinase 5)
- MKRN2 (makorin ring finger protein 2)
- HLA-DOB (major histocompatibility complex, class II, DO beta)
- IL40 (interleukin 40)
- ZFP92 (ZFP92 zinc finger protein)
- SVOP (SV2 related protein)
- C10orf105 (chromosome 10 open reading frame 105)
- FCRLB (Fc receptor like B)
- ACSS1 (acyl-CoA synthetase short chain family member 1)
- NUTM2G (NUT family member 2G)
- CCDC78 (coiled-coil domain containing 78)
- NR1D1 (nuclear receptor subfamily 1 group D member 1)
- TRPM8 (transient receptor potential cation channel subfamily M member 8)
- KLHL6 (kelch like family member 6)
- DRC8 (dynein regulatory complex subunit 8)
- KIF11 (kinesin family member 11)
- KDM7A (lysine demethylase 7A)
- DOCK4 (dedicator of cytokinesis 4)
- NIPAL1 (NIPA like domain containing 1)
- C1orf122 (chromosome 1 open reading frame 122)
- MYO15A (myosin XVA)
- ANGPT2 (angiopoietin 2)
- ARL15 (ARF like GTPase 15)
- ZDHHC2 (zDHHC palmitoyltransferase 2)
- STX12 (syntaxin 12)
- SEC62 (SEC62 preprotein translocation factor)
- RFX2 (regulatory factor X2)
- C5 (complement C5)
- LPAR6 (lysophosphatidic acid receptor 6)
- MTR (5-methyltetrahydrofolate-homocysteine methyltransferase)
- GPR3 (G protein-coupled receptor 3)
- CCDC184 (coiled-coil domain containing 184)
- FER (FER tyrosine kinase)
- IGSF1 (immunoglobulin superfamily member 1)
- ITFG1 (integrin alpha FG-GAP repeat containing 1)
- PDK1 (pyruvate dehydrogenase kinase 1)
- ZNF865 (zinc finger protein 865)
- PRRG2 (proline rich and Gla domain 2)
- LARP1 (La ribonucleoprotein 1, translational regulator)
- ANAPC11 (anaphase promoting complex subunit 11)
- OSBP (oxysterol binding protein)
- MOXD1 (monooxygenase DBH like 1)
- CLIP3 (CAP-Gly domain containing linker protein 3)
- GALM (galactose mutarotase)
- PPM1J (protein phosphatase, Mg2+/Mn2+ dependent 1J)
- ARGLU1 (arginine and glutamate rich 1)
- VMA12 (vacuolar ATPase assembly factor VMA12)
- RGS22 (regulator of G protein signaling 22)
- CLHC1 (clathrin heavy chain linker domain containing 1)
- OGN (osteoglycin)
- C5orf47 (chromosome 5 open reading frame 47)
- C6orf89 (chromosome 6 open reading frame 89)
- QRICH2 (glutamine rich 2)
- STON1 (stonin 1)
- NT5C3A (5'-nucleotidase, cytosolic IIIA)
- C10orf88 (chromosome 10 open reading frame 88)
- ARHGEF37 (Rho guanine nucleotide exchange factor 37)
- SNX19 (sorting nexin 19)
- ST8SIA6 (ST8 alpha-N-acetyl-neuraminide alpha-2,8-sialyltransferase 6)
- ENTPD4 (ectonucleoside triphosphate diphosphohydrolase 4)
- LRPAP1 (LDL receptor related protein associated protein 1)
- CEBPZ (CCAAT enhancer binding protein zeta)
- ACIN1 (apoptotic chromatin condensation inducer 1)
- SMARCA2 (SWI/SNF related BAF chromatin remodeling complex subunit ATPase 2)
- PPM1N (protein phosphatase, Mg2+/Mn2+ dependent 1N (putative))
- YIPF4 (Yip1 domain family member 4)
- DCAF15 (DDB1 and CUL4 associated factor 15)
- SOHLH2 (spermatogenesis and oogenesis specific basic helix-loop-helix 2)
- EGF (epidermal growth factor)
- DNAJB9 (DnaJ heat shock protein family (Hsp40) member B9)

Gene set: EXO1
exonuclease 1. This gene encodes a protein with 5' to 3' exonuclease activity as well as an RNase H activity. It is similar to the Saccharomyces cerevisiae protein Exo1 which interacts with Msh2 and which is involved in mismatch repair and recombination. Alternative splicing of this gene results in three transcript variants encoding two different isoforms. [provided by RefSeq, Jul 2008] (NCBI Entrez Gene Database, 9156)
